Organism: Homo sapiens
Source: Harmonizome dataset Tahoe Therapeutics Tahoe 100M Perturbation Atlas
Set type: drug perturbation
Association: gene-drug perturbation associations by differential expression of gene following drug perturbation
Measurement: gene expression by RNA-seq

Increased expression (100):
- VIM (vimentin)
- FN1 (fibronectin 1)
- NDRG1 (N-myc downstream regulated 1)
- ITGB1 (integrin subunit beta 1)
- COL6A3 (collagen type VI alpha 3 chain)
- SCD (stearoyl-CoA desaturase)
- IGF2 (insulin like growth factor 2)
- KCNMA1 (potassium calcium-activated channel subfamily M alpha 1)
- UACA (uveal autoantigen with coiled-coil domains and ankyrin repeats)
- MAP4K4 (mitogen-activated protein kinase kinase kinase kinase 4)
- NAV2 (neuron navigator 2)
- JARID2 (jumonji and AT-rich interaction domain containing 2)
- VEGFA (vascular endothelial growth factor A)
- GBE1 (1,4-alpha-glucan branching enzyme 1)
- PCBP2 (poly(rC) binding protein 2)
- ENO1 (enolase 1)
- SLC2A3 (solute carrier family 2 member 3)
- MSN (moesin)
- ANXA2 (annexin A2)
- PLOD2 (procollagen-lysine,2-oxoglutarate 5-dioxygenase 2)
- ANKRD11 (ankyrin repeat domain 11)
- ELL2 (elongation factor for RNA polymerase II 2)
- FAM13A (family with sequence similarity 13 member A)
- TOP2A (DNA topoisomerase II alpha)
- PABPC1 (poly(A) binding protein cytoplasmic 1)
- SIPA1L3 (signal induced proliferation associated 1 like 3)
- FLNB (filamin B)
- UBA6 (ubiquitin like modifier activating enzyme 6)
- HNRNPA2B1 (heterogeneous nuclear ribonucleoprotein A2/B1)
- RTN4 (reticulon 4)
- HUWE1 (HECT, UBA and WWE domain containing E3 ubiquitin protein ligase 1)
- CENPF (centromere protein F)
- KMT2E (lysine methyltransferase 2E (inactive))
- ADM (adrenomedullin)
- ANKRD12 (ankyrin repeat domain 12)
- RUNX1 (RUNX family transcription factor 1)
- HJURP (Holliday junction recognition protein)
- PPFIBP1 (PPFIB scaffold protein 1)
- ARRDC3 (arrestin domain containing 3)
- AGAP1 (ArfGAP with GTPase domain, ankyrin repeat and PH domain 1)
- PDIA3 (protein disulfide isomerase family A member 3)
- SLC6A6 (solute carrier family 6 member 6)
- ZNF148 (zinc finger protein 148)
- SPTBN1 (spectrin beta, non-erythrocytic 1)
- RBPJ (recombination signal binding protein for immunoglobulin kappa J region)
- NUP58 (nucleoporin 58)
- YWHAZ (tyrosine 3-monooxygenase/tryptophan 5-monooxygenase activation protein zeta)
- SEPTIN9 (septin 9)
- HNRNPA1 (heterogeneous nuclear ribonucleoprotein A1)
- RPS12 (ribosomal protein S12)
- BNIP3L (BCL2 interacting protein 3 like)
- SF3B1 (splicing factor 3b subunit 1)
- HSPA8 (heat shock protein family A (Hsp70) member 8)
- YBX1 (Y-box binding protein 1)
- TPM3 (tropomyosin 3)
- PRELID2 (PRELI domain containing 2)
- MT2A (metallothionein 2A)
- PPP1R15A (protein phosphatase 1 regulatory subunit 15A)
- ZNF292 (zinc finger protein 292)
- TRIO (trio Rho guanine nucleotide exchange factor)
- TNS1 (tensin 1)
- SET (SET nuclear proto-oncogene)
- MYH9 (myosin heavy chain 9)
- EEF1A1 (eukaryotic translation elongation factor 1 alpha 1)
- LIMS1 (LIM zinc finger domain containing 1)
- DDIT4 (DNA damage inducible transcript 4)
- PTPRM (protein tyrosine phosphatase receptor type M)
- HSP90AA1 (heat shock protein 90 alpha family class A member 1)
- SFPQ (splicing factor proline and glutamine rich)
- RPL23 (ribosomal protein L23)
- SP3 (Sp3 transcription factor)
- SHB (SH2 domain containing adaptor protein B)
- MCL1 (MCL1 apoptosis regulator, BCL2 family member)
- TAC4 (tachykinin precursor 4)
- TFG (trafficking from ER to golgi regulator)
- ASPH (aspartate beta-hydroxylase)
- ERO1A (endoplasmic reticulum oxidoreductase 1 alpha)
- ENO2 (enolase 2)
- CALM1 (calmodulin 1)
- MACF1 (microtubule actin crosslinking factor 1)
- ADAM17 (ADAM metallopeptidase domain 17)
- ZMIZ1 (zinc finger MIZ-type containing 1)
- CUL3 (cullin 3)
- RPS3 (ribosomal protein S3)
- RPL11 (ribosomal protein L11)
- HMGCS1 (3-hydroxy-3-methylglutaryl-CoA synthase 1)
- P4HA1 (prolyl 4-hydroxylase subunit alpha 1)
- INSIG1 (insulin induced gene 1)
- HMGCR (3-hydroxy-3-methylglutaryl-CoA reductase)
- PTK2 (protein tyrosine kinase 2)
- KTN1 (kinectin 1)
- RPS6 (ribosomal protein S6)
- EIF4H (eukaryotic translation initiation factor 4H)
- CTNNA1 (catenin alpha 1)
- PLAUR (plasminogen activator, urokinase receptor)
- ARF4 (ARF GTPase 4)
- PITPNC1 (phosphatidylinositol transfer protein cytoplasmic 1)
- APBB2 (amyloid beta precursor protein binding family B member 2)
- NGLY1 (N-glycanase 1)
- TNIP1 (TNFAIP3 interacting protein 1)

Decreased expression (100):
- GAPDH (glyceraldehyde-3-phosphate dehydrogenase)
- HMGA2 (high mobility group AT-hook 2)
- CD44 (CD44 molecule (IN blood group))
- EXT1 (exostosin glycosyltransferase 1)
- ERRFI1 (ERBB receptor feedback inhibitor 1)
- HSPA5 (heat shock protein family A (Hsp70) member 5)
- LOX (lysyl oxidase)
- HSP90B1 (heat shock protein 90 beta family member 1)
- RFX8 (regulatory factor X8)
- ITGA3 (integrin subunit alpha 3)
- PLEC (plectin)
- ACTG1 (actin gamma 1)
- AHNAK (AHNAK nucleoprotein)
- P4HA2 (prolyl 4-hydroxylase subunit alpha 2)
- COL6A1 (collagen type VI alpha 1 chain)
- VCL (vinculin)
- BICD1 (BICD cargo adaptor 1)
- TNNC1 (troponin C1, slow skeletal and cardiac type)
- ANKRD28 (ankyrin repeat domain 28)
- EGR1 (early growth response 1)
- GLIS3 (GLIS family zinc finger 3)
- GNB1 (G protein subunit beta 1)
- COL5A1 (collagen type V alpha 1 chain)
- COL6A2 (collagen type VI alpha 2 chain)
- LDHA (lactate dehydrogenase A)
- OSMR (oncostatin M receptor)
- CAVIN1 (caveolae associated protein 1)
- COL7A1 (collagen type VII alpha 1 chain)
- RAI14 (retinoic acid induced 14)
- CCND1 (cyclin D1)
- FBXL2 (F-box and leucine rich repeat protein 2)
- NALF1 (NALCN channel auxiliary factor 1)
- TMSB10 (thymosin beta 10)
- TENM2 (teneurin transmembrane protein 2)
- ZBTB20 (zinc finger and BTB domain containing 20)
- COL1A1 (collagen type I alpha 1 chain)
- ZBTB38 (zinc finger and BTB domain containing 38)
- SMURF2 (SMAD specific E3 ubiquitin protein ligase 2)
- TAOK1 (TAO kinase 1)
- SLC25A37 (solute carrier family 25 member 37)
- PHLDA1 (pleckstrin homology like domain family A member 1)
- MYL12A (myosin light chain 12A)
- ARF1 (ARF GTPase 1)
- ABL2 (ABL proto-oncogene 2, non-receptor tyrosine kinase)
- TPM1 (tropomyosin 1)
- INHBA (inhibin subunit beta A)
- TNS3 (tensin 3)
- VMP1 (vacuole membrane protein 1)
- STC1 (stanniocalcin 1)
- SLC5A3 (solute carrier family 5 member 3)
- MYO9A (myosin IXA)
- CCDC200 (coiled-coil domain containing 200)
- IER3 (immediate early response 3)
- ALDH1A3 (aldehyde dehydrogenase 1 family member A3)
- IGFBP4 (insulin like growth factor binding protein 4)
- TGFBI (transforming growth factor beta induced)
- WSB1 (WD repeat and SOCS box containing 1)
- MBD5 (methyl-CpG binding domain protein 5)
- RPL6 (ribosomal protein L6)
- S100A10 (S100 calcium binding protein A10)
- RAB31 (RAB31, member RAS oncogene family)
- TRPA1 (transient receptor potential cation channel subfamily A member 1)
- PPP1R10 (protein phosphatase 1 regulatory subunit 10)
- NABP1 (nucleic acid binding protein 1)
- GCC2 (GRIP and coiled-coil domain containing 2)
- PALLD (palladin, cytoskeletal associated protein)
- MORF4L2 (mortality factor 4 like 2)
- DDX17 (DEAD-box helicase 17)
- PDLIM5 (PDZ and LIM domain 5)
- SYNJ2 (synaptojanin 2)
- RND3 (Rho family GTPase 3)
- COPB2 (coat protein complex I subunit beta 2)
- CCNI (cyclin I)
- BPTF (bromodomain PHD finger transcription factor)
- CALU (calumenin)
- RRBP1 (ribosome binding protein 1)
- PCNX4 (pecanex 4)
- ENPP1 (ectonucleotide pyrophosphatase/phosphodiesterase 1)
- HIF1A (hypoxia inducible factor 1 subunit alpha)
- PFKFB4 (6-phosphofructo-2-kinase/fructose-2,6-biphosphatase 4)
- FUS (FUS DNA/RNA binding protein)
- WNK1 (WNK lysine deficient protein kinase 1)
- TMEM263 (transmembrane protein 263)
- UBB (ubiquitin B)
- SDC4 (syndecan 4)
- TXNIP (thioredoxin interacting protein)
- TFPI (tissue factor pathway inhibitor)
- TPT1 (tumor protein, translationally-controlled 1)
- IL11 (interleukin 11)
- CLMP (CXADR like cell adhesion molecule)
- SMYD3 (SET and MYND domain containing 3)
- PTGS2 (prostaglandin-endoperoxide synthase 2)
- CRK (CRK proto-oncogene, adaptor protein)
- BSG (basigin (Ok blood group))
- GOLGA3 (golgin A3)
- LRCH3 (leucine rich repeats and calponin homology domain containing 3)
- CANX (calnexin)
- CRIM1 (cysteine rich transmembrane BMP regulator 1)
- MORF4L1 (mortality factor 4 like 1)
- ITFG1 (integrin alpha FG-GAP repeat containing 1)

Gene set: Berbamine (dihydrochloride)_HOP62
Berbamine (dihydrochloride) perturbation in HOP62 cell line (Tahoe Therapeutics)
